# AA-67-JI21_10uM

Organism: Homo sapiens
Source: Harmonizome dataset NIBR DRUG-seq U2OS MoA Box Gene Expression Profiles
Set type: drug perturbation
Association: gene-drug perturbation associations by differential expression of gene following drug perturbation
Measurement: gene expression by RNA-seq

Dose=10uM, Tryptamine (Novartis, 1150)

Increased expression (4):
UBA52, PPDPF, CDC20, GNG2

Decreased expression (9):
TPGS1 C16orf95 UNG FBXW9 SNX21 RMP64 GRK3 CFAP20 METTL23

Link: https://pubchem.ncbi.nlm.nih.gov/compound/1150
